CPC005 A375 6H-penicillic acid-10.0
Homo sapiens, Enrichr library LINCS L1000 Chem Pert

Set type: genes differentially expressed after treatment with a drug or compound
Resource: https://clue.io/

Up-regulated or higher (67):
- JMJD7 (jumonji domain containing 7)
- PMP22 (peripheral myelin protein 22)
- NPBWR2 (neuropeptides B and W receptor 2)
- HSPH1 (heat shock protein family H (Hsp110) member 1)
- HNRNPL (heterogeneous nuclear ribonucleoprotein L)
- GINS3 (GINS complex subunit 3)
- PNLIPRP2 (pancreatic lipase related protein 2 (gene/pseudogene))
- HNRNPDL (heterogeneous nuclear ribonucleoprotein D like)
- B3GALT1 (beta-1,3-galactosyltransferase 1)
- ALDH3A1 (aldehyde dehydrogenase 3 family member A1)
- ERLIN1 (ER lipid raft associated 1)
- ABR (ABR activator of RhoGEF and GTPase)
- ALDOB (aldolase, fructose-bisphosphate B)
- ILK (integrin linked kinase)
- CCR9 (C-C motif chemokine receptor 9)
- CLN3 (CLN3 lysosomal/endosomal transmembrane protein, battenin)
- IGHM (immunoglobulin heavy constant mu)
- RPAP1 (RNA polymerase II associated protein 1)
- AMT (aminomethyltransferase)
- BNC2 (basonuclin zinc finger protein 2)
- EPS8 (EGFR pathway substrate 8, signaling adaptor)
- ADRB3 (adrenoceptor beta 3)
- TMEM258 (transmembrane protein 258)
- APBB2 (amyloid beta precursor protein binding family B member 2)
- EP300 (EP300 lysine acetyltransferase)
- ENDOU (endonuclease, poly(U) specific)
- ABCC3 (ATP binding cassette subfamily C member 3)
- ACSL5 (acyl-CoA synthetase long chain family member 5)
- BAG4 (BAG cochaperone 4)
- SYNGR3 (synaptogyrin 3)
- ERGIC3 (ERGIC and golgi 3)
- CAPG (capping actin protein, gelsolin like)
- PMM2 (phosphomannomutase 2)
- OR10J1 (olfactory receptor family 10 subfamily J member 1)
- PTK2B (protein tyrosine kinase 2 beta)
- AASS (aminoadipate-semialdehyde synthase)
- AMZ2 (archaelysin family metallopeptidase 2)
- QKI (QKI, KH domain containing RNA binding)
- ATP13A3 (ATPase 13A3)
- KLHL26 (kelch like family member 26)
- PAGR1 (PAXIP1 associated glutamate rich protein 1)
- GMPPA (GDP-mannose pyrophosphorylase A)
- ITGB8 (integrin subunit beta 8)
- CEP97 (centrosomal protein 97)
- CCKBR (cholecystokinin B receptor)
- NR2F6 (nuclear receptor subfamily 2 group F member 6)
- EDNRB (endothelin receptor type B)
- ST3GAL6 (ST3 beta-galactoside alpha-2,3-sialyltransferase 6)
- DNAJC4 (DnaJ heat shock protein family (Hsp40) member C4)
- HADHA (hydroxyacyl-CoA dehydrogenase trifunctional multienzyme complex subunit alpha)
- ITGB3 (integrin subunit beta 3)
- NUP214 (nucleoporin 214)
- MELK (maternal embryonic leucine zipper kinase)
- CYLD (CYLD lysine 63 deubiquitinase)
- DCUN1D4 (defective in cullin neddylation 1 domain containing 4)
- EDEM3 (ER degradation enhancing alpha-mannosidase like protein 3)
- NOX4 (NADPH oxidase 4)
- WASHC3 (WASH complex subunit 3)
- CD81 (CD81 molecule)
- CASKIN2 (CASK interacting protein 2)
- ANK1 (ankyrin 1)
- CDHR1 (cadherin related family member 1)
- ASB4 (ankyrin repeat and SOCS box containing 4)
- B3GNT1
- TAFAZZIN (tafazzin, phospholipid-lysophospholipid transacylase)
- PMPCA (peptidase, mitochondrial processing subunit alpha)
- VIPAS39 (VPS33B interacting protein, apical-basolateral polarity regulator, spe-39 homolog)

Down-regulated or lower (31):
AIF1 ASMT ATP6V0E1 BEX4 BLNK BLOC1S1 BUB1 CALM1 CCNC CHML FERMT2 GABBR2 GJD2 GRID2 GRM5 H2BC8 HAB1 HESX1 HYOU1 INF2 KCTD14 LAX1 LDHC NPAS2 NUBP2
OR7A5 PGGT1B PIN1P1 SRCAP ZNF821 ZNF862
